BRD-K47593849
Homo sapiens, Harmonizome dataset LINCS L1000 CMAP Chemical Perturbation Consensus Signatures

Set type: small molecule perturbation
Association: gene-small molecule associations by differential expression of gene following small molecule perturbation
Measurement: gene expression by L1000 assay

Increased expression (52):
- HS2ST1 (heparan sulfate 2-O-sulfotransferase 1)
- RHEBP1 (RHEB pseudogene 1)
- RRAS2 (RAS related 2)
- TIMM9 (translocase of inner mitochondrial membrane 9)
- SNHG14 (small nucleolar RNA host gene 14)
- WDR3 (WD repeat domain 3)
- NSA2 (NSA2 ribosome biogenesis factor)
- NT5DC3 (5'-nucleotidase domain containing 3)
- RBM25 (RNA binding motif protein 25)
- SYNGR3 (synaptogyrin 3)
- RPS6 (ribosomal protein S6)
- KCNJ1 (potassium inwardly rectifying channel subfamily J member 1)
- MC1R (melanocortin 1 receptor)
- SLC13A3 (solute carrier family 13 member 3)
- NME8 (NME/NM23 family member 8)
- AMBN (ameloblastin)
- AQP2 (aquaporin 2)
- CPED1 (cadherin like and PC-esterase domain containing 1)
- UMOD (uromodulin)
- AKAP5 (A-kinase anchoring protein 5)
- RCVRN (recoverin)
- IL21R (interleukin 21 receptor)
- LINC03124 (long independently transcribed non-coding RNA 3124)
- CD14 (CD14 molecule)
- TFEC (transcription factor EC)
- KCNMB1 (potassium calcium-activated channel subfamily M regulatory beta subunit 1)
- PPIEL (peptidylprolyl isomerase E like (pseudogene))
- LRP8 (LDL receptor related protein 8)
- SPMAP2 (sperm microtubule associated protein 2)
- MAN1A2 (mannosidase alpha class 1A member 2)
- DNTT (DNA nucleotidylexotransferase)
- FAM30A (family with sequence similarity 30 member A)
- CD1A (CD1a molecule)
- SLC7A7 (solute carrier family 7 member 7)
- CNR2 (cannabinoid receptor 2)
- PAX5 (paired box 5)
- CYP27B1 (cytochrome P450 family 27 subfamily B member 1)
- IGBP1 (immunoglobulin binding protein 1)
- NDST3 (N-deacetylase and N-sulfotransferase 3)
- KMO (kynurenine 3-monooxygenase)
- TBP (TATA-box binding protein)
- LRRC75B (leucine rich repeat containing 75B)
- OR10C1 (olfactory receptor family 10 subfamily C member 1)
- TTC22 (tetratricopeptide repeat domain 22)
- LRP2 (LDL receptor related protein 2)
- SEMA4G (semaphorin 4G)
- TRPC1 (transient receptor potential cation channel subfamily C member 1)
- EIF3H (eukaryotic translation initiation factor 3 subunit H)
- SLC12A1 (solute carrier family 12 member 1)
- DSCAM (DS cell adhesion molecule)
- POLR3D (RNA polymerase III subunit D)
- GFRA4 (GDNF family receptor alpha 4)

Decreased expression (29):
VPS28, CNTNAP2, SLC61A1, RPS5, TGFB3, NINJ2, TIMELESS, PLSCR3, ITGB1, PRRG4, TPSAB1, IFT27, PHKG2, ASPN, NR2F1, CRYGC, C1orf56, VSTM4, ZNF34, JPT1, GPR157, SLF2, PTGDR2, MFAP2, ABL1,
BIRC7, CYP2C18, IRF9, PLAC1
